Gene list: Norepinephrine (hydrochloride)_NCI-H2347
Species: Homo sapiens
Database: Harmonizome dataset Tahoe Therapeutics Tahoe 100M Perturbation Atlas
Description: Norepinephrine (hydrochloride) perturbation in NCI-H2347 cell line (Tahoe Therapeutics)
Set type: drug perturbation
Association: gene-drug perturbation associations by differential expression of gene following drug perturbation
Measurement: gene expression by RNA-seq

Increased expression (100):
ALCAM, ZSWIM6, EXT1, LMO7, SAMD4A, AHNAK, ITGA2, TRIO, AKAP13, DCBLD2, LAMC2, MYO6, YWHAZ, INPP4B, ANXA2, TM4SF1, ASPH, NEDD4L, KRT7, MACF1, PGBD5, SMAD3, RALGPS2, CTNNB1, RASAL2,
RNF213, LPP, PARP14, NR3C1, PTK2, CD55, CALM2, PDLIM5, ASAP1, ERBIN, SH3KBP1, MYO5B, FTL, MBNL1, RAB10, ATXN1, DSG2, ZBTB20, INTS6, VGLL3, DSPP, ARHGAP20, EGFR, NTN4, ETV6,
GRAMD2B, UBE2E2, IGF2BP2, TJP1, SEPTIN11, TNFRSF21, MYOF, SVIL, SGMS2, HSP90AA1, RUNX1, DST, PLEC, ATP1B1, TBL1XR1, S100A10, HIVEP2, UBR5, CREB3L2, ABTB2, ABL2, SPSB1, SMURF1, ATP2B4, ZFAND3,
TEAD1, FHIT, HNRNPA2B1, PGK1, EFNA5, RIGI, PTMA, ITGA3, SPTBN1, KDM5B, DDX60L, CTBP2, MICAL3, APP, SH3RF1, SMURF2, SIPA1L1, ZBTB38, S100A6, LAMB3, ARHGAP5, RCOR1, NUCKS1, PALLD, AREG

Decreased expression (100):
NDRG1, HSP90B1, FN1, MDM2, GOLGA4, IGFBP3, FTH1, RPL9, NAMPT, CANX, EIF1, RPS13, CDCP1, RPS6, FAM3C, RPS12, TMEM165, GBE1, RPL30, FAM13A, HIF1A, P4HB, SREK1, ARRDC3, RPL35A,
MBOAT2, SLC5A3, UPP1, SLC2A1, RPL17-C18orf32, UBA6, ISG15, MTDH, RPS17, RPS23, ZFR, GFPT1, VIRMA, TXNRD1, IFI27, KDM6A, EEF1D, VEGFA, RACK1, RAB6A, TPM4, HLA-B, RPS25, PJA2, RPS8,
HSP90AB1, PLAUR, PRRC2C, RBPJ, HLA-A, RPL23, RPLP2, RPS19, RPS2, RPL5, IFI6, FBXO33, RPS27, NDFIP1, RPL31, TMSB4X, SLMAP, CNOT8, HOOK2, F3, GORASP2, MKRN1, ARID4B, HMGA1, MAL2,
PSMA3, RPL37, RBM25, RPS27A, VEZT, ESYT2, ERO1A, TRAM1, PDCD10, LOC112694756, FCHSD2, CREBRF, RPS15, MATR3, WDR45B, FAM168B, TMEM41B, ITCH, CIRSR, CCNK, RPL34, PDIA3, ADAR, S100A9, NACA
